Organism: Homo sapiens
Source: Enrichr library LINCS L1000 Chem Pert
Set type: genes differentially expressed after treatment with a drug or compound
Resource: https://clue.io/

Up-regulated or higher (13):
- CCDC186 (coiled-coil domain containing 186)
- ZNF451 (zinc finger protein 451)
- QTGAL (queuosine-tRNA galactosyltransferase)
- ATP2B4 (ATPase plasma membrane Ca2+ transporting 4)
- ST8SIA3 (ST8 alpha-N-acetyl-neuraminide alpha-2,8-sialyltransferase 3)
- DIPK2B (divergent protein kinase domain 2B)
- ZNF91 (zinc finger protein 91)
- SHTN1 (shootin 1)
- BBS4 (Bardet-Biedl syndrome 4)
- NYX (nyctalopin)
- BNC2 (basonuclin zinc finger protein 2)
- CXXC1 (CXXC finger protein 1)
- HADHA (hydroxyacyl-CoA dehydrogenase trifunctional multienzyme complex subunit alpha)

Down-regulated or lower (15):
- ABI2 (abl interactor 2)
- ARHGEF18 (Rho/Rac guanine nucleotide exchange factor 18)
- CFLAR (CASP8 and FADD like apoptosis regulator)
- COPZ1 (coat protein complex I subunit zeta 1)
- DDX31 (DEAD-box helicase 31)
- GRIN1 (glutamate ionotropic receptor NMDA type subunit 1)
- IPO9 (importin 9)
- KBTBD2 (kelch repeat and BTB domain containing 2)
- LSR (lipolysis stimulated lipoprotein receptor)
- MAPRE3 (microtubule associated protein RP/EB family member 3)
- NRAS (NRAS proto-oncogene, GTPase)
- PEX11A (peroxisomal biogenesis factor 11 alpha)
- PTMA (prothymosin alpha)
- REEP5 (receptor accessory protein 5)
- TICAM1 (TIR domain containing adaptor molecule 1)

Gene list: CPC020 PC3 24H-glyburide-10.0
